Gene set: Top 20 Neuron-Enriched Genes PMID26060301
Species: Mus musculus
Database: Enrichr library HDSigDB Mouse 2021
Study: PMID:26060301
Set type: gene signatures collected for Huntington's disease research
Resource: https://www.hdinhd.org/

Genes (20):
Cck Gabrg2 Meg3 Gabra1 Thy1 Scg2 Celf4 Map7d2 Vsnl1 Synpr Chgb Scn2a Snap25 Gabrb2 Camk2a Tmem130 Unc80 Nrxn3 Cit Dnm1
